Organism: Mus musculus
Source: Enrichr library RNAseq Automatic GEO Signatures Mouse
Set type: genes differentially expressed between conditions of a GEO RNA-seq study

Up-regulated or higher (250):
Lfng, H2bc8, Eno1, Ppp2r1a, Gcsh, Rab5if, Nr4a2, Fdps, Akirin1, Chchd2, Pold2, Ahcy, Pskh1, Trgv2, Cyrib, Rac2, Siva1, Shmt2, Tent5c, Carnmt1, Snd1, Gde1, Kif11, Rab27a, H2ac12,
Clptm1, Anxa2, Trgc2, St3gal4, Psma1, Rps6ka1, Kdelr2, Dis3, Cd164, Rpl18, C2cd4c, Gpx4, Acp1, Slc35e1, Tox, Gm12895, Gm15725, Ptges3, Ndufb4, Cs, Nkg7, Ugcg, Sephs2, Mrps34, 2510039O18Rik,
Cox6a1, Ptbp1, Birc5, Gaa, Vars1, Pdcd1, Cyc1, Ppp1r14b, Rnf187, Gm8203, H3c11, Rpl27-ps3, RP24-560O24.2, Rnf126, HIST1H2AP, H3c4, Epop, Snrnp40, Lonp1, Rack1, Mmd, Dph1, Tomm40, Abcb9, Mrpl37,
Tnfrsf8, Ran, Rps15, Acp3, Ncln, Gm5148, H4c6, Serp1, H2ax, Mt2, Ccna2, Cebpb, Il2rb, Trpv2, H3c6, Get4, Ube2c, Ppp2r2c, H2ac11, Srsf2, Ccl4, Cuta, Sdhb, Zfp652, Reep4,
Trav7d-2, Rpn1, Ccl3, Ints5, Tacc3, Phgdh, Tmprss6, Lman2, Ptpa, Tgfbr2, Chsy1, Clptm1l, Srm, Agpat3, Ctsd, Nup210, Id2, Fam20a, Pim3, RP23-402O17.1, H4c3, Ndufab1, H3c7, Mt1, H3c2,
Abhd17c, Hsf4, Sgo2a, H6pd, Cad, Coro1a, Fcer1g, Vash1, Gm12896, H3c1, Sult2b1, Cd244a, Pom121, Nfil3, Pgls, Txndc5, H3c13, Irf2bpl, Ksr1, Rps6, H2bc24, Slc4a10, B4galnt1, Slc25a5, Bhlhe41,
Prf1, H3c3, Surf4, Espl1, Prdm1, Tmed2, Lta, Spcs1, Ubb-ps, Gm15039, Ccnb2, Rfc2, Trp53, Nudt21, Pik3cd, Bcl3, Slc7a5, Gcat, Acsf2, H2ac7, Rpl10a-ps1, H3c15, Rpl10-ps3, Cox8a, Gars1,
Slc29a1, Serpina3g, Hacd2, Rps23, Eif4ebp1, Psmb8, Spry4, Sema4a, Trbc2, Ftl1, Impdh2, Trmt112, Emp3, Rbl2, Psmb10, Tnrc6b, Tfg, Ddias, Pgam1-ps2, Rpa2, Atp5mg, Gpx1, Psmd3, Jpt1, Trim28,
Sema4d, Rmnd5b, Il10, Lmf2, C1qbp, Isyna1, H2az1, Atp5f1d, Ttll12, Dcaf15, Plod3, Zfp706, Snu13, Slc16a10, Tnfrsf1b, Trib3, H4c12, Rfk, Abca2, Bag2, H3f3b, Arsb, Got2, Ppia, H1f3,
Ldha, Sec61b, Sla2, Emb, Sgta, H2bc12, Atp5mc1, Gmps, Farsb, H4c4, Ap3s1, Lgals3, Npm3, Slc1a5, H3c8, Ergic1, Tnfrsf21, Rpl27, Cox5a, Gcnt1, Mif, Rnh1, Tagln2, Esm1, Mrps22

Down-regulated or lower (250):
Dcun1d3, Sp100, Prpf38b, F2rl2, Prkca, Slco3a1, Gpr34, Usp17la, Gm10705, Aipl1, Gvin-ps4, Cyth1, Chd7, Ifit2, Adgrl3, Ifi204, Sumo1, Grap, Lancl3, Sla, Sp140, Gbp10, Pdcl3, Trim12a, Slfn5,
Sh3bp5, Ccr7, Tent5a, Aldh8a1, GM17615, Gpr37, Clec2i, H2-K2, Cd274, Anp32a, P4ha2, D8Ertd738e, Cd226, GM21962, Slfn9, Gm12435, Gm6254, Gm5575, GM9864, Treml2, Gm42669, Ccdc12, Safb2, Gm15427, Hexd,
Cyb5a, Fhip2b, Pou2f2, Mndal, Jarid2, Samhd1, Stat1, Gm42785, Gm29216, GM21833, Zfp764l1, Fnbp4, Vmn2r55, Tnfsf11, Cysltr1, Kcnn3, Slc60a2c, Gvin2, Maf, GM42641, Map1lc3b, Trav7-2, Gimap4, Gimap3, Cdyl2,
Mrpl15, Klhl6, Caps2, Isg15, Ntrk3, F2rl1, Smarca2, Tmem38b, Ifngr2, Gm2810, Nfkbiz, Ms4a4b, Chd3, Gm6863, Ptges3l, Iigp1, S1pr1, Gbp4, Cd300lf, Rpl19-ps1, Trim30a, Itpr2, Il12rb2, Mx1, Gbp6,
Csf2, Pagr1a, Rhox8, Snhg11, Atrx, Acvr2a, Cpd, Gm42927, Nktr, GM10040, Gvin-ps6, Bloc1s1, Gimap9, Gm10163, Uqcrh, mt-Atp8, Iigp1c, Gm17131, Rai14, Gm8797, Fyb1, Tpt1-ps5, Plxna2, Gm17132, Gm13092,
Or2v2, Gata3, Rps6-ps4, Rnf225, Rpl27rt, Tspan18, Gm10052, Ythdc1, Igfbp4, Cish, Ifi209, Gvin3, Cspp1, Rgs7bp, Phf11c, Gm37515, Sp110, Satb1, Ahnak, Cdk11b, BC094916, Usp18, Rpl37rt, Lad1, Gm10335,
Tespa1, Hnrnpll, Tnfsf8, Plaur, Lsp1, Gm8750, Gm4617, Rpl5, Gm13577, Lif, Rgs1, Gvin4, Pierce2, Slfn2, Cxcr4, Myh9, Gm7899, Fgd4, Hip1, Plxdc2, Eif5b, mt-Nd6, Ttc39c, Stap1, Gm3788,
Plcg1, Slfn8, Cfap46, Prrc2c, Cimip5, Creb5, Gm28053, Gm21992, Miga1, Gm3973, Ptgfrn, Tma7, Eif2ak2, Bod1l, 9930111J21Rik2, Gm10382, Lpl, Psmg1, Srp54a, Gm3755, S100a13, Tle4, Trim12c, Zfp101, Gm12005,
Cd69, Stat2, Hbegf, Noct, Arap2, Slfn1, Arl4a, Lpar6, Speer1h, Gm13237, Ms4a6b, Anxa11, Lrrc8d, Gimap8, Egr3, Crybb3, Rpl14-ps1, Trim26, Dennd5a, Zfp532, Malt1, Rabgap1l, Gm21244, Tmprss11a, Fcf1,
Trav7-4, Samd9l, H2bc14, Chd4, Fam32a, Gm5898, Pnisr, Ttc5, Gcnt2, Hemgn, Igsf11, Sell, Gm10076, Epha5, Chd2, Rbm25, Myo18a, Hspa1b, Klf6, St8sia1, Yes1, Gm43540, Gsap, Utrn, B330016D10Rik

Set: Tox Transcriptionally Epigenetically Exhaustion GSE131871 1
Study: GSE131871
